Atp Citrate Lyase Plaques GSE126690 1
Mus musculus, Enrichr library RNAseq Automatic GEO Signatures Mouse

Study: GSE126690
Set type: genes differentially expressed between conditions of a GEO RNA-seq study

Up-regulated or higher (250):
A530064D06RIK, Aacs, Aars1, Abcb1b, Acaca, Acsl3, Acss2, Add3, Aldoc, Anapc5, Anln, Anxa2, Anxa5, Asf1b, Ass1, Atf4, Atf5, Atp6v0a1, Aurka, Aurkb, Bcl2l1, Birc5, Bloc1s1, Brd2, Btd,
Bub1, Camk1, Cars1, Cavin1, Cblb, Ccl8, Ccl9, Ccna2, Ccnb1, Ccne2, Ccnf, Ccsap, Cd244a, Cdca2, Cdca3, Cdkn1c, Cdkn2c, Chst10, Ckap2, Clec4d, Col18a1, Colec12, Cpeb1, Cpne1, Csf1,
Cst7, Ctsk, Cyb5b, Cyp51, Dhcr24, Dhcr7, Dhrs9, Dipk2a, Dner, Dusp1, Dusp4, E2f6, Echdc1, Ect2, Ednrb, Elovl6, Emp2, Epas1, Epop, Erg28, Esd, Fads1, Fads2, Fasn, Fdft1,
Fdps, Fgfr1, Fkbp5, Foxm1, Gale, Gcat, Gclc, Gdf15, Gja1, Gk, Gm10693, GM14548, GM21967, Gm7488, Gsta3, Gtse1, H2ax, H2bc4, Hgsnat, Hmgcr, Hmgcs1, Hsd17b12, Hsd17b7, Idi1, Idi1-ps1,
Ifi27, Ighm, Il1rn, Insig1, Iqgap3, Itga8, Itgb3, Jpt1, Jpt2, Kcnab2, Kif11, Kif20a, Kif2c, Kifc1, Kit, Knstrn, L1cam, Lbr, Ldlr, Lgals1, Lgals3, Lhfpl2, Lilra6, Lilrb4a, Lilrb4b,
Lipg, Lrp8, Lss, Map2k3, Mapk11, Mcm5, Metrnl, Mfge8, Mid1ip1, Mmab, Mmp13, Mmp8, Mrpl54, Ms4a14, Msmo1, Msra, Mt1, Mvd, Mvk, Myo6, Nanos1, Nek2, Nfe2, Niban2, Nkain1,
Nptxr, Nsdhl, Nuf2, Nusap1, Nxpe5, P2ry1, Padi2, Pank3, Panx1, Pcdhga11, Pcdhgc3, Pcx, Pcyt2, Pdp2, Penk, Pgghg, Phgdh, Pimreg, Pira1, Pira13, Pira2, Piwil2, Pkm, Pkmyt1, Plcb1,
Plp2, Pmf1, Pmvk, Ppia, Prdx1, Prkar2b, Prnp, Prr11, Ptk2, Racgap1, Raly, Rangap1, Rapgef5, Rbpj, Rdh11, Rgs14, Rnf128, Rnf157, Rtel1, S100a4, Sc5d, Scarb1, Scd1, Scd2, Sdf2l1,
Septin5, Serpinb12, Shmt2, Sigmar1, Slc1a4, Slc1a5, Slc25a1, Slc2a6, Slc35e4, Slc38a2, Slc7a5, Snn, Acat2, Spn, Sqle, Srebf2, Srxn1, Stard4, Stmn1, Me1, Tfrc, Tgfbi, Thoc6, Tiam1, Tkt,
Tm7sf2, Tmem120b, Tmem158, Tmem97, Tnfrsf26, Tox2, Tpx2, Trib3, Trp53inp2, Tspan5, Tspoap1, Tuba1a, Tuba1b, Tubb2b, Tubb4b, Txnrd1, Uap1l1, Ube2c, Uchl1, Ugt1a6a, Uhrf1, Ust, Vim, Vwf, Washc5

Down-regulated or lower (250):
Gpr157, Irf8, Erbin, Serinc5, Lst1, Fcna, Tlr5, Usp8, Dchs1, Tagap, Il1a, Csf2rb, Tlr8, Nfatc2, Fmo5, Creb3l2, Trps1, Iqgap2, Ikzf2, I830077J02Rik, Sema4a, Prkab2, Itga9, Eef2k, Adgre5,
Pyroxd2, Gbp8, Kif9, Sipa1l1, Cd300c2, Gm15429, AB124611, Plcb2, Klf11, Setd7, Abcd2, Macrod1, Arl5c, Clec10a, Zfp36l1, Tmem37, Tnfsf13, Kdm7a, Bmp2, Fam32a, Aldh6a1, Nod1, Grk3, Slco2b1, Dmxl2,
Ift172, Adam22, Gngt2, Hgf, Gbp7, Tut4, Ly6e, Maml2, Picalm, Kdm6b, Eepd1, Clec2i, N4bp2l1, Zfp346, Acsf2, Best1, Adcy3, Pitpnc1, Fcgr4, Slc37a1, Enc1, Ctsf, Cybb, Rnase4, Hmbox1,
Pfdn5, Zfp263, Bcl2a1b, Gbgt1, Marchf1, Rpl13a, Igsf6, Lrp6, Fbxo32, Itga4, Calhm6, Bicral, Parp8, Bbx, Serp1, Tmcc3, Ptgs1, Thbs1, Fcgrt, Atp8a1, Kdm5b, Notch2, Sla, Aldh5a1, Nbr1,
H2-DMa, Aif1, Mefv, H2-Eb1, Zbtb20, C3, Mylip, Cenpa, Pianp, Bco2, Neurl3, Gpr34, Nicn1, Fgl2, Tmem51, Wwc2, Lyz2, Abcg3, Ecm1, Narf, Cxcl16, Xrcc1, Sorl1, Slc40a1, Rnf144b,
Gtf2i, Mmp14, Akap13, Prdm1, Jmy, Scarb2, Gm17084, Lrp5, Cd52, Chp2, Stab2, Ppp1r9a, Eif4b, Ano6, Dip2c, Apoe, Hsd17b11, Trf, Dnajb14, Rnf150, Gpr35, Sat1, Ints6, Rragd, Gpr65,
Abca1, Fyco1, Cd300a, Ly9, Cst3, Tcf4, Cbx7, Ctsh, Arhgap18, Chst15, Ccpg1, Tceal9, Chd6, Tgm2, Pygl, Aph1c, Pltp, Hipk1, Gatm, Axl, Phactr2, Capn11, Adap2, Rcbtb2, Arrdc3,
Ganc, C1qa, Zmynd15, Ifngr1, Cyp2j6, Tk2, Gm20458, Tnfsfm13, H2-Aa, Gde1, Pld1, Atraid, Otulinl, Cyp4v3, Prdx5, Lrig2, Frmd4b, Smox, Ifnar2, Gstt2, Pde3b, Cpt1a, Nbas, Mr1, Clec7a,
Epb41l3, Abcg1, Peli2, Pla2g7, Acp2, Il13ra1, H2-T23, Sp140, Cryz, Agmo, Vegfa, Slc2a9, Aifm2, Sh3bp5, Poglut1, Ly86, Tifa, Kif3a, Chd9, Cnot12, Kctd12, Il18bp, Tmem176a, Xdh, Phyhd1,
Gramd1b, Chd3, Hnmt, Cd83, Prkn, Il16, Csf2rb2, Mafb, Tmem86a, Mpeg1, Cttnbp2nl, Tns4, Ankrd44, Csf3r, Mertk, Dnah2, Pde4b, Abi3, Angptl4, Gvin3, Cd38, Acly, Siglec1, 3110070M22Rik, Knop1
